# Doxorubicin-3 mg/kg in Saline-Rat-Kidney-1d

Organism: Rattus norvegicus
Source: Enrichr library DrugMatrix
Set type: genes differentially expressed in rat or human cells and tissues after a compound
Resource: https://ntp.niehs.nih.gov/drugmatrix/

Up-regulated or higher (343):
Abcb6, Acaa1b, Acadl, Acadm, Acads, Acsm2, Acy1, Afg1l, Afg3l2, Agpat1, Alad, Amacr, Anapc2, Ankrd13c, Anpep, Ap2m1, Apoo, Arap1, Aspg, Atp13a1, Atp1b1, Atp2b1, Atp5mc2, Atp5pb, Atp5po,
Atp6v0b, Babam2, Bckdhb, Bckdk, Bex3, Bola1, Bola3, Bpnt1, Bri3, C18h18orf32, C1galt1c1, Calm2, Calm3, Cbx6, Ccng1, Cdhr5, Ces1c, Chmp5, Chpt1, Chrac1, Ciapin1, Cisd3, Clcc1, Clec4a3, Cltc,
Cltrn, Cmbl, Cnn3, Cnppd1, Cog2, Col18a1, Comt, Cops4, Copz1, Coq3, Coq7, Cox14, Cox5a, Cox7a2l, Cox7b, Cr1l, Csad, Ctsh, Ctsl, Cuta, Cwc27, Cx3cl1, Cxcl12, Cyb5a, Cyp2e1,
Cyp4f6, Dao, Dcxr, Dgcr6, Dhrs11, Dnajc15, Dph3, Dpys, Dstn, Dynll1, Eef1b2, Eef2, Egf, Eif2s1, Eif3h, Emc2, Enpep, Ephx2, Erlin1, Erp29, Esd, Espn, Exosc4, Ezr, Fahd1,
Fahd2a, Fam76a, Fam98a, Fbp1, Fbxo11, Fbxw5, Fcgrt, Fh, Fmc1, Fmo3, Fth1, Furin, G0s2, Galnt11, Gchfr, Gpat4, Gsta2, Gucy1b2, Guk1, Haao, Hmgn3, Hnmt, Hnrnpm, Hsbp1, Hsd11b2,
Hspa5, Hspa8, Hspe1, Ibsp, Ilk, Ints14, Irak2, Itpa, Kdelr2, Kdm5b, Klc4, Lamtor1, Ldha, Lmbrd1, LOC100125365, Lrp2, Lrpprc, Ltap1, Macroh2a1, Manba, Manf, Mccc1, Mcm3ap, Mcrip2, Mdh1,
Mdh2, Med20, Med25, Med6, Mgat4b, Mgmt, Mif, Mmp14, Mob4, Mogs, Mpc1, Mrpl17, Mrpl18, Mrpl27, Mrpl30, Mrpl41, Mrps23, Mtarc2, Nae1, Nat8f3, Naxd, Ncoa1, Ndufa3, Ndufb5, Ndufb7,
Ndufb8, Ndufv2, Nedd8, Nek7, Nfe2l2, Nherf1, Nipsnap1, Nisch, Nme1, Nme2, Nomo1, Npc2, Nsa2, Odc1, Oplah, Osbpl9, Ostf1, Pacc1, Pah, Pbld1, Pccb, Pcolce, Pdia3, Pdk2, Pfdn1,
Pgam1, Pgcka1, Phb2, Phlda3, Pi4kb, Pitpnb, Pklr, Plaat3, Plcg1, Plpbp, Pmpca, Pnpt1, Polr2f, Polr2g, Pop5, Ppfia4, Prodh2, Psma5, Psma6, Psmb3, Psmc1, Psmc2, Psmc5, Psmd11, Psmd2,
Psme1, Pts, Pttg1ip, Rab11a, Rab17, Rack1, Ralb, Ran, Rars2, Rbbp7, Rbis, Rbm10, Rbp1, RGD1561181, RGD1564906, RGD1565157, Rheb, Rhoc, Rida, Rnaset2, Rnf7, Rnls, Rpl10, Rpl10a, Rpl12,
Rpl21, Rpl32, Rpl39, Rpl6, Rps10, Rps15, Rps17, Rps19, Rps3a, Rps6, Rps8, Rpsa, Rsl1d1, Samm50, Sar1b, Sdcbp, Sec31a, Sec61a2, Selenoh, Serping1, Slc12a2, Slc13a2, Slc17a5, Slc19a1, Slc22a12,
Slc22a2, Slc25a10, Slc25a3, Slc25a4, Slc25a52, Slc2a5, Slc3a1, Slc3a2, Slc45a4, Slc7a12, Smad5, Smim7, Snn, Snrpel1, Sostdc1, Spcs3, Spns1, Spp1, Spp2, Sptbn1, Srsf5, St3gal6, Stk10, Stmn1, Stt3b,
Sub1, Swi5, Taf11, Tbc1d10a, Tbca, Tbce, Thap4, Thnsl2, Timm10, Tmed7, Tmem14c, Tmem150a, Tmem183a, Tmem256, Tmem50a, Tprg1l, Tpt1, Trak1, Trappc6a, Tst, Ttyh3, Txndc15, Uap1l1, Uck1, Ugdh,
Unc50, Uqcrh, Urah, Urod, Use1, Usp3, Vdac2, Vdr, Vim, Vps25, Washc3, Wdr13, Wls, Xpo7, Xylb, Yrdc, Zdhhc16, Zfand6

Down-regulated or lower (257):
Marchf6, C13h1orf115, Popdc2, Hmgn1, Txnip, Fos, Tacr1, Col4a5, Rnps1, Lamp2, Eif3g, HIAT1, Adora3, Dcn, Grhpr, Gadd45a, Ybx3, Eps8, Rps20, Mrfap1, Atad1, Fbxw11, Ucp1, Psat1, Kcna2,
Msrb1, Fmo1, Acat1, Aldh6a1, Rab29, Tns1, Anp32a, Ccn2, Zfp36l1, Tceal9, Bsg, Abhd14b, Tff3, Ptpro, Khk, Rpl23, Pgk1, Clp1, Plpp2, Ldhal1, Atp6v1c1, Abhd17c, Pcca, Ppp1r12c, Rhoa,
Fbxo22, Stard7, Pecr, Atp5mc3, Pyroxd2, Nnt, Plekhb2, Rps11, Zbtb7a, Auh, Cndp1, Ppp1ca, Cdo1, Aspa, Ssr2, Mgp, Acta2, Coprs, Nudt4, Dst, Vps51, Dohh, Pck1, Adss2, LOC690109,
Rnasek, Cidea, Umod, Gatm, Dusp7, Cfl1, Scoc, Cops9, Tagln, Wwc2, Uba2, Dmgdh, Sorbs1, Mrps35, Ninj1, Trim28, Mpnd, Sephs1, Ndrg1, Sert1, Pgap6, Atp5f1c, Cert1, Cxxc5, C20h6orf136,
Paxx, Canx, Glod5, Ppp2cb, Ccdc47, Cela1, Nap1l4, Psma1, Cd63, Rarres2, Txn1, Iah1, Snw1, Akr7a3, Eef1g, Bzw1, Trap1, Lias, Cryz, Wdr1, Msmo1, Pcbp1, Tagln2, Get4, Irf2bpl,
Zfp36, Coa5, Aadat, PTHR1, Rnf10, Ldhb, Lamp1, Slc25a30, Folr1, Cotl1, Fads1, Gclc, Lage3, Mrpl16, Baat, Rin2, Ndufs2, Trappc1, Gc, Eif3a, Pxmp4, Cdc50a, Eln, Top1, Fxyd2,
Med1, Ndufb10, Tsc22d1, Dync1i2, St3gal5, Psph, Acss2, Nr2f2, Ubqln1, Atp6v1a, Laptm4b, Mbd3, Sccpdh, Tpm4, Col6a3, Arl2bp, Tspan3, Cstb, Apcs, Psmd3, Tardbp, Ltbp4, Agxt2, Pnrc1, Alas2,
Ppp1r1a, Slc4a4, Cd74, Sdhd, Ethe1, Tnc, Psmd4, Cpeb4, Epcam, Igfbp5, Cdv3l1, Higd2a, Zc3h15-ps3, Lamtor2, Degs1, Retsat, Defb1, Ca2, Ndufs7, LOC685548, Myadm, Dennd5a, Taldo1, Atp5f1d, Pnpla2,
Atp6ap2, Gnb1, LOC120102456, Idh3g, Hao2, Hmga2, Tmem176a, Sdhb, Lhpp, Slc66a2, Wbp2, Akr1a1, Sod2, Inhbe, Ak3, Lrpap1, Nlgn2, Ca3, Gdi2, Nit1, Trir, Lyz2, Kiaa1191, Glul, Rad23b,
Prph, G6pc1, RT1-Da, Vegfa, Atp5mc1, Tmem205, Arl8b, Sod1, Banf1, Tsc22d4, Fasn, Mrps16, Rbm39, Bkgd, Hrg, Mrps5, Ube2b, Anapc5, Macrod1, Zfp598, Serf2, Ammecr1l, Ndufa5, Pabir1, Psmb4,
Crtap, Tm9sf1, Rnf5, Fabp4, Btg2, Plbd2, Park7
